Organism: Homo sapiens
Source: Harmonizome dataset LINCS L1000 CMAP Signatures of Differentially Expressed Genes for Small Molecules
Set type: small molecule perturbation
Association: gene-small molecule associations by differential expression of gene following small molecule perturbation
Measurement: gene expression by L1000 assay

Increased expression (27):
- CAV1 (caveolin 1)
- 1060P11.3
- GNA11 (G protein subunit alpha 11)
- H2BC12 (H2B clustered histone 12)
- GZMB (granzyme B)
- CXCR4 (C-X-C motif chemokine receptor 4)
- HP (haptoglobin)
- CXCL9 (C-X-C motif chemokine ligand 9)
- PTN (pleiotrophin)
- TNS3 (tensin 3)
- COPS7A (COP9 signalosome subunit 7A)
- NEB (nebulin)
- H2BC5 (H2B clustered histone 5)
- KIF20A (kinesin family member 20A)
- KLRK1 (killer cell lectin like receptor K1)
- TTN (titin)
- PRG2 (proteoglycan 2, pro eosinophil major basic protein)
- IGFBP4 (insulin like growth factor binding protein 4)
- BTK (Bruton tyrosine kinase)
- CCL5 (C-C motif chemokine ligand 5)
- MTCL1 (microtubule crosslinking factor 1)
- NNMT (nicotinamide N-methyltransferase)
- SIK1 (salt inducible kinase 1)
- ZBTB35 (zinc finger and BTB domain containing 35)
- ARG1 (arginase 1)
- TST (thiosulfate sulfurtransferase)
- CD9 (CD9 molecule)

Decreased expression (35):
ADAMTS1, AKAP12, ALDH1A3, ANXA1, AQP3, ATF3, CCND2, CFB, CFD, CSTA, CTSC, CYCS, CYP1B1, FGFR2, FILIP1L, HLA-DQB1, HMOX1, IGFBP2, KCTD12, LSM5, NUDT21, RARRES1, REG1A, S100A8, S100A9,
SAP30, SERPINB1, SETBP1, SMAGP, SOAT1, TFPI2, TNFAIP3, TSEN2, VCAN, YAP1

Set: BRD-K38340366_-666_HEPG2_6.0_h_10.0_um
